Organism: Homo sapiens
Source: Enrichr library LINCS L1000 Chem Pert Consensus Sigs
Set type: genes differentially expressed after treatment with a drug or compound
Resource: https://maayanlab.cloud/sigcom-lincs/#/Download

Up-regulated or higher (242):
ABL1, ACP5, ACTN1, ADAMDEC1, ADORA2B, AFF1, AK4, AKAP12, AKAP8, ALDH1A1, ANKRD10, AP5M1, APOBEC3B, APPBP2, ARFGEF1, ARG2, ARL4A, ASPM, ATMIN, ATP10A, ATP6V1D, AURKA, AUTS2, BAG5, BIK,
BIRC5, BORA, BUB1, C2CD5, CA2, CCL19, CCNA2, CCNB1, CCNB2, CCNF, CCR1, CCT2, CD320, CD52, CD53, CDC25A, CDH1, CFD, CHI3L1, CHMP4A, CKAP2, CLDN7, CLNS1A, CNN1, COL6A2,
COX16, COX5B, CRABP1, CSF2RB, CSGALNACT1, CTSZ, CYBA, CYTIP, DACH1, DACT1, DCK, DCLK1, DCPH1, DENND5A, DLGAP5, DNTT, DSP, DUSP3, EIF2S3, EIF5A, ENPP2, ENTPD1, EPCAM, ERH, ESD,
F13A1, F5, FAM171A1, FAM234B, FCGBP, FGF9, FIS1, FOXF2, FOXG1, FTH1, FTO, FUT8, GAB2, GAL, GOLM1, GPR183, GREM1, GREM2, GSPT2, HACD3, HDHD5, HEPH, HNMT, HPRT1, HSPA8,
HSPH1, IGFBP6, IKZF1, IL1R2, IQGAP2, ITGAM, ITPK1, JCHAIN, JMJD6, KCNJ2, KPNA3, KRT14, KRT18, KRT23, LGALS3, LHFPL2, LOX, LRRN3, LSM5, LTB, LUM, LXN, MAD2L1, MAPK13, MAPK6,
MCM10, MCTP1, MDK, MKNK1, MMP12, MPP1, MRPL57, MUC5AC, MYO5C, NANOG, NDC80, NELL2, NES, NKX3-1, NOP56, NOSIP, NOVA1, NRIP1, NRN1, NUP50, NUSAP1, NXN, OAT, OLFM4, OXTR,
P2RY14, PAK1, PCLAF, PCLO, PCNA, PCOLCE, PCOLCE2, PCSK1N, PDIA4, PFKP, PIK3CD, PIP, PLK1, PLSCR3, PRDX2, PRKAR2B, PRKCA, PRKCB, PRPSAP1, PSTPIP2, PTGIS, PTN, PTPRE, PTPRN2, QDPR,
RAC2, RBM3, RBM47, RFC2, RNASE1, RNASE6, RNF6, RPIA, RRM1, RRM2, RUBCNL, SCGB2A2, SCN3A, SELENBP1, SFXN1, SH3YL1, SHTN1, SIRPA, SLAMF7, SLAMF8, SLC22A4, SLC25A13, SLC26A3, SLC27A3, SLC67A1,
SLC7A1, SLIRP, SMARCD3, SNW1, SORBS2, SOX9, SPINT2, SRC, STC2, STK26, STX3, SUCLA2, SYNM, TBX3, TCF4, TCL1A, TENT5A, TFRC, TGM2, TIAM1, TIMM9, TIMP2, TLR4, TM9SF3, TNC,
TPST2, TRAF3IP2, TRIP6, TRPS1, TSPAN13, TSPAN4, TUBA1A, TUBB2A, TYMS, UBE3C, USP13, VDR, WSB2, XK, XPO7, ZKSCAN1, ZNF331

Down-regulated or lower (241):
ABCB6, ABCC3, ACADL, ACAT2, ADGRF5, ADGRG6, AGR2, AHSG, AKR1C1, AKR1C2, ANGPT1, ANGPTL4, ANO1, AOPEP, AOX1, APOL1, APOLD1, ARHGEF10, ATP6V0C, ATXN1, AZU1, BACH1, BCAM, BMP6, BTG1,
BTG3, BTN3A3, C2CD2, CACNA2D2, CARHSP1, CAST, CAV2, CAVIN2, CCN1, CCNL2, CD164, CD36, CD46, CD59, CD9, CDC20, CDH19, CDKN1A, CDKN2C, CHAC1, CITED2, CLDN1, CNBP, COL4A5, COL9A2,
COPS7A, CORO1A, COXFA4L2, CREB3L2, CRISP3, CST6, CTBS, CXCL2, CXCL8, CYP2J2, CYP39A1, DDIT4, DHCR7, DHRS2, DMTF1, DNAJA3, DNAJC10, DNAJC12, DYNC2H1, ECHDC2, ECM1, EHF, EIF1AY, EIF2AK1, ELANE,
EMP2, EMX2, ENO3, ENPEP, EPHB6, EPS15, EPS8, ESM1, FABP4, FABP7, FAM117A, FANCL, FBN2, FDPS, FLRT3, FN1, FOXJ3, FUBP1, GADD45A, GAREM1, GBP1, GDE1, GDI1, GMDS, GOLT1B,
GPR87, GRB7, GSTA4, HBB, HMG20B, HMGCR, HMGCS1, HMOX1, HOPX, HOXB6, HS2ST1, IFI44, IFNGR1, IMPA2, INSIG1, IRS1, ISOC1, ITGA6, ITGAV, ITGB6, ITM2A, ITPR3, ITPRID2, KANK1, KDM5D,
KLF9, KLHL21, KLHL23, LCAT, LGR4, LMO4, LPIN1, LSS, LTBP1, MAGEA3, MAGEA6, MAN2B1, MAP1LC3B, MCOLN1, MORC4, MPO, MSL1, MSMO1, MYBPC1, MYCN, NAMPT, NCK1, NPC1, NPIPB3, NPRL2,
NQO2, NR2F1, NUP85, ODC1, OS9, OSMR, P3H2, PAWR, PDZK1, PELI1, PERP, PFN2, PHKG2, PKN2, PKP1, PLAU, PLCB1, PLSCR4, PLVAP, PPL, PPP1R3C, PRTN3, PSAP, PSAT1, PTGS2,
PTPRG, QPRT, RABGGTB, RAD23B, RADX, RBP1, RGS16, RHOBTB3, RNF128, RPL10, RTN4, S100A11, S100A12, S100A7, S100A8, S100A9, S100P, SCEL, SEL1L3, SELENOP, SERP1, SERPINB2, SERPINE2, SFTPB, SGCE,
SHC1, SLC1A1, SLC37A4, SLC38A2, SLC75A1, SMARCA1, SNX11, SPAG16, SPAG4, SPTSSA, SQLE, SREBF2, SRPRA, SRSF11, STUB1, SUGCT, SYNGR2, TCF7L2, THBS1, THBS2, TM2D1, TM4SF1, TM7SF2, TMEM134, TMEM267,
TMEM47, TMEM50B, TNFRSF11B, TSC22D3, TSPAN12, TSR3, TTC17, USP9Y, VANGL1, VCAM1, WDR19, WIPI1, WT1, YIF1A, ZFP36L1, ZFPM2

Gene list: Isocarboxazid
